Set: octopamine-5469
Species: Homo sapiens
Database: Harmonizome dataset CMAP Signatures of Differentially Expressed Genes for Small Molecules
Set type: small molecule perturbation
Association: gene-small molecule associations by differential expression of gene following small molecule perturbation
Measurement: gene expression by microarray

Increased expression (98):
ADAM12, ANGPTL2, ARHGDIG, ARHGEF38, ARL4D, ATAD5, ATF7IP, B3GALT4, BAIAP3, BMP8A, BNC2, CALCR, CD200, CES1, CLPS, CLUL1, COL13A1, COL9A3, CRYGC, CST4, CTDSPL, CTH, CYP17A1, DEDD, DSC3,
EFCAB11, EIF3F, FOXE3, FOXG1, FOXN2, FSTL1, FUT6, FYN, GAS7, GNAQ, HBZ, HFE, HIVEP3, HLA-DMA, IFIT1, ING1, ITPR1, KANSL1L, KCNJ1, KCNMA1, KCNMB1, KCNS1, KCTD7, KDM7A, KRT33A,
LAMB4, LINC00472, LMF1, LOC257152, LOX, LRP12, LSS, MAGEA5P, MAN2A2, MAPK14, MBTPS2, MFAP5, MMP3, NPY2R, OPA3, PDE4D, PDE6G, PGR, POU4F2, PPP2R3A, PSD4, PSG9, RAD52, RARG, RBFOX1,
RPS6KA2, SCN10A, SHFL, SMPD2, SPAG4, SPARCL1, SPRY2, STAB2, TESPA1, TGM2, TH, TM4SF5, TMEM63A, TPMT, TRD, UBA7, UGT2B28, UPK2, URB1, USP22, VAC14, VAMP5, VAV2

Decreased expression (98):
- ADAP2 (ArfGAP with dual PH domains 2)
- ADRA2C (adrenoceptor alpha 2C)
- ADTRP (androgen dependent TFPI regulating protein)
- AKIP1 (A-kinase interacting protein 1)
- ALDOC (aldolase, fructose-bisphosphate C)
- ATP7B (ATPase copper transporting beta)
- ATP8B2 (ATPase phospholipid transporting 8B2)
- AXIN1 (axin 1)
- B3GNT4 (UDP-GlcNAc:betaGal beta-1,3-N-acetylglucosaminyltransferase 4)
- BAGE (B melanoma antigen)
- BAHCC1 (BAH domain and coiled-coil containing 1)
- BCL11B (BCL11 transcription factor B)
- BCORL1 (BCL6 corepressor like 1)
- BMAL2 (basic helix-loop-helix ARNT like 2)
- CALCOCO1 (calcium binding and coiled-coil domain 1)
- CASC3 (CASC3 exon junction complex subunit)
- CCNL2 (cyclin L2)
- CEP70 (centrosomal protein 70)
- CHST12 (carbohydrate sulfotransferase 12)
- CLSPN (claspin)
- DSCAM (DS cell adhesion molecule)
- EGLN2 (egl-9 family hypoxia inducible factor 2)
- FAM174C (family with sequence similarity 174 member C)
- FBRS (fibrosin)
- FBXO31 (F-box protein 31)
- FLVCR2 (FLVCR choline and putative heme transporter 2)
- GMPPB (GDP-mannose pyrophosphorylase B)
- HIKESHI (heat shock protein nuclear import factor hikeshi)
- HSD17B8 (hydroxysteroid 17-beta dehydrogenase 8)
- IFT70A (intraflagellar transport 70A)
- INO80D (INO80 complex subunit D)
- IRF6 (interferon regulatory factor 6)
- KAT2A (lysine acetyltransferase 2A)
- KCNMB3 (potassium calcium-activated channel subfamily M regulatory beta subunit 3)
- KDM5C (lysine demethylase 5C)
- LMBR1L (limb development membrane protein 1 like)
- LRIG1 (leucine rich repeats and immunoglobulin like domains 1)
- LZTS3 (leucine zipper tumor suppressor family member 3)
- MCOLN3 (mucolipin TRP cation channel 3)
- MDN1 (midasin AAA ATPase 1)
- MED9 (mediator complex subunit 9)
- MGAT1 (alpha-1,3-mannosyl-glycoprotein 2-beta-N-acetylglucosaminyltransferase)
- MINDY3 (MINDY lysine 48 deubiquitinase 3)
- MLYCD (malonyl-CoA decarboxylase)
- MON1B (MON1 vesicular trafficking associated B)
- MOSPD3 (motile sperm domain containing 3)
- MTCL1 (microtubule crosslinking factor 1)
- MUM1
- NABP2 (nucleic acid binding protein 2)
- NCAM2 (neural cell adhesion molecule 2)
- NIPAL2 (NIPA like domain containing 2)
- NKAIN1 (sodium/potassium transporting ATPase interacting 1)
- NOL6 (nucleolar protein 6)
- NRGN (neurogranin)
- NT5DC2 (5'-nucleotidase domain containing 2)
- NUP42 (nucleoporin 42)
- PC (pyruvate carboxylase)
- PIKFYVE (phosphoinositide kinase, FYVE-type zinc finger containing)
- POMZP3 (POM121 and ZP3 fusion)
- PPIP5K1 (diphosphoinositol pentakisphosphate kinase 1)
- PPP4R3B (protein phosphatase 4 regulatory subunit 3B)
- PRSS8 (serine protease 8)
- PTBP2 (polypyrimidine tract binding protein 2)
- QPCT (glutaminyl-peptide cyclotransferase)
- RFTN1 (raftlin, lipid raft linker 1)
- RGS17 (regulator of G protein signaling 17)
- RNF122 (ring finger protein 122)
- RNF43 (ring finger protein 43)
- RPL23AP32 (ribosomal protein L23a pseudogene 32)
- SCAMP4 (secretory carrier membrane protein 4)
- SENP2 (SUMO specific peptidase 2)
- SIK1 (salt inducible kinase 1)
- SIRT2 (sirtuin 2)
- SKI (SKI proto-oncogene)
- SLC10A3 (solute carrier family 10 member 3)
- SLC12A5 (solute carrier family 12 member 5)
- SLC25A23 (solute carrier family 25 member 23)
- SNIP1 (Smad nuclear interacting protein 1)
- SRPX (sushi repeat containing protein X-linked)
- STAG3L4 (STAG3 cohesin complex component like 4 (pseudogene))
- STK25 (serine/threonine kinase 25)
- SULT2B1 (sulfotransferase family 2B member 1)
- TAF6 (TATA-box binding protein associated factor 6)
- TANC2 (tetratricopeptide repeat, ankyrin repeat and coiled-coil containing 2)
- TESK2 (testis associated actin remodelling kinase 2)
- TNKS2 (tankyrase 2)
- TRABD (TraB domain containing)
- TRAF6 (TNF receptor associated factor 6)
- TRIM36 (tripartite motif containing 36)
- TRMU (tRNA mitochondrial 2-thiouridylase)
- TTC33 (tetratricopeptide repeat domain 33)
- USP21 (ubiquitin specific peptidase 21)
- WDCP (WD repeat and coiled coil containing)
- WDR19 (WD repeat domain 19)
- XYLT2 (xylosyltransferase 2)
- ZBED1 (zinc finger BED-type containing 1)
- ZNF212 (zinc finger protein 212)
- ZNF442 (zinc finger protein 442)
